Set: CPC007 HT29 24H-4-fluoro-n-pyridin-3-yl-benzamide-10.0
Species: Homo sapiens
Database: Enrichr library LINCS L1000 Chem Pert
Set type: genes differentially expressed after treatment with a drug or compound
Resource: https://clue.io/

Up-regulated or higher (10):
- ABR (ABR activator of RhoGEF and GTPase)
- ALDH18A1 (aldehyde dehydrogenase 18 family member A1)
- BCKDHB (branched chain keto acid dehydrogenase E1 subunit beta)
- CAPN9 (calpain 9)
- CRYGB (crystallin gamma B)
- IGFBP1 (insulin like growth factor binding protein 1)
- KAZALD1 (Kazal type serine peptidase inhibitor domain 1)
- PHKB (phosphorylase kinase regulatory subunit beta)
- PSG3 (pregnancy specific beta-1-glycoprotein 3)
- ZNHIT3 (zinc finger HIT-type containing 3)

Down-regulated or lower (16):
- SLC5A6 (solute carrier family 5 member 6)
- CTBS (chitobiase)
- CDC14B (cell division cycle 14B)
- GAA (alpha glucosidase)
- ATP2A3 (ATPase sarcoplasmic/endoplasmic reticulum Ca2+ transporting 3)
- CD163 (CD163 molecule)
- TMEM230 (transmembrane protein 230)
- EIF4EBP1 (eukaryotic translation initiation factor 4E binding protein 1)
- EIF2B3 (eukaryotic translation initiation factor 2B subunit gamma)
- GRID2 (glutamate ionotropic receptor delta type subunit 2)
- SPDL1 (spindle apparatus coiled-coil protein 1)
- DHRS12 (dehydrogenase/reductase 12)
- KATNA1 (katanin catalytic subunit A1)
- DDX52 (DExD-box helicase 52)
- CHERP (calcium homeostasis endoplasmic reticulum protein)
- CPNE6 (copine 6)
